# CPC001 PC3 24H-ag 592-10.0

Organism: Homo sapiens
Source: Enrichr library LINCS L1000 Chem Pert
Set type: genes differentially expressed after treatment with a drug or compound
Resource: https://clue.io/

Up-regulated or higher (138):
- NAXD (NAD(P)HX dehydratase)
- PPP3CB (protein phosphatase 3 catalytic subunit beta)
- NKAPD1 (NKAP domain containing 1)
- PHKB (phosphorylase kinase regulatory subunit beta)
- ZZZ3 (zinc finger ZZ-type containing 3)
- DNAH9 (dynein axonemal heavy chain 9)
- PLCE1 (phospholipase C epsilon 1)
- POLE2 (DNA polymerase epsilon 2, accessory subunit)
- FOXRED2 (FAD dependent oxidoreductase domain containing 2)
- ADH1B (alcohol dehydrogenase 1B (class I), beta polypeptide)
- ANP32A (acidic nuclear phosphoprotein 32 family member A)
- CDKN2D (cyclin dependent kinase inhibitor 2D)
- ZZEF1 (zinc finger ZZ-type and EF-hand domain containing 1)
- FLJ42627 (uncharacterized LOC645644)
- PNMA2 (PNMA family member 2)
- CMAS (cytidine monophosphate N-acetylneuraminic acid synthetase)
- C2CD5 (C2 calcium dependent domain containing 5)
- ARHGEF18 (Rho/Rac guanine nucleotide exchange factor 18)
- ACAP1 (ArfGAP with coiled-coil, ankyrin repeat and PH domains 1)
- AP2S1 (adaptor related protein complex 2 subunit sigma 1)
- CCL18 (C-C motif chemokine ligand 18)
- CILP (cartilage intermediate layer protein)
- NOSIP (nitric oxide synthase interacting protein)
- FBXL12 (F-box and leucine rich repeat protein 12)
- AUP1 (AUP1 lipid droplet regulating VLDL assembly factor)
- SGF29 (SAGA complex associated factor 29)
- ABI3BP (ABI family member 3 binding protein)
- NR3C1 (nuclear receptor subfamily 3 group C member 1)
- PKP3 (plakophilin 3)
- AZGP1P1 (AZGP1 pseudogene 1)
- WASHC3 (WASH complex subunit 3)
- CROCC (ciliary rootlet coiled-coil, rootletin)
- TRAP1 (TNF receptor associated protein 1)
- DCAF11 (DDB1 and CUL4 associated factor 11)
- PRKAG2 (protein kinase AMP-activated non-catalytic subunit gamma 2)
- INTS3 (integrator complex subunit 3)
- AKR1B1 (aldo-keto reductase family 1 member B)
- UBE2C (ubiquitin conjugating enzyme E2 C)
- RAP1GAP (RAP1 GTPase activating protein)
- MVB12B (multivesicular body subunit 12B)
- HSD17B11 (hydroxysteroid 17-beta dehydrogenase 11)
- COPS8 (COP9 signalosome subunit 8)
- AK2 (adenylate kinase 2)
- MNAT1 (MNAT1 component of CDK activating kinase)
- SNCA (synuclein alpha)
- CBLL1 (Cbl proto-oncogene like 1)
- IL22RA1 (interleukin 22 receptor subunit alpha 1)
- EPOR (erythropoietin receptor)
- CLN5 (CLN5 lysosomal BMP synthase)
- UBQLN2 (ubiquilin 2)
- PKLR (pyruvate kinase L/R)
- BTD (biotinidase)
- KRT12 (keratin 12)
- KHDRBS3 (KH RNA binding domain containing, signal transduction associated 3)
- ARID4B (AT-rich interaction domain 4B)
- RTN3 (reticulon 3)
- ACAN (aggrecan)
- CCL17 (C-C motif chemokine ligand 17)
- H2BC8 (H2B clustered histone 8)
- EMX1 (empty spiracles homeobox 1)
- KIF2C (kinesin family member 2C)
- C5 (complement C5)
- CYP2R1 (cytochrome P450 family 2 subfamily R member 1)
- CYP1A2 (cytochrome P450 family 1 subfamily A member 2)
- NOP14-AS1 (NOP14 antisense RNA 1)
- ASRGL1 (asparaginase and isoaspartyl peptidase 1)
- RRP8 (ribosomal RNA processing 8)
- CEP76 (centrosomal protein 76)
- TRAPPC3 (trafficking protein particle complex subunit 3)
- PTK2B (protein tyrosine kinase 2 beta)
- DCAF10 (DDB1 and CUL4 associated factor 10)
- EMCN (endomucin)
- ACTG1 (actin gamma 1)
- ADH5 (alcohol dehydrogenase 5 (class III), chi polypeptide)
- FAM222B (family with sequence similarity 222 member B)
- OXA1L (OXA1L mitochondrial inner membrane insertase)
- ABR (ABR activator of RhoGEF and GTPase)
- EPN2 (epsin 2)
- ADCY2 (adenylate cyclase 2)
- CRY2 (cryptochrome circadian regulator 2)
- DNMT3L (DNA methyltransferase 3 like)
- BAP1 (BRCA1 associated deubiquitinase 1)
- KAT7 (lysine acetyltransferase 7)
- RBM15B (RNA binding motif protein 15B)
- CDH3 (cadherin 3)
- ENDOU (endonuclease, poly(U) specific)
- MPIG6B (megakaryocyte and platelet inhibitory receptor G6b)
- AKR1C2 (aldo-keto reductase family 1 member C2)
- AP3S2 (adaptor related protein complex 3 subunit sigma 2)
- SMC1A (structural maintenance of chromosomes 1A)
- BCL2L14 (BCL2 like 14)
- EZH1 (enhancer of zeste 1 polycomb repressive complex 2 subunit)
- CCHCR1 (coiled-coil alpha-helical rod protein 1)
- HNRNPAB (heterogeneous nuclear ribonucleoprotein A/B)
- ERLIN1 (ER lipid raft associated 1)
- CCL25 (C-C motif chemokine ligand 25)
- ITGA4 (integrin subunit alpha 4)
- DNAI2 (dynein axonemal intermediate chain 2)
- LIMCH1 (LIM and calponin homology domains 1)
- AHR (aryl hydrocarbon receptor)
- CFH (complement factor H)
- COL8A2 (collagen type VIII alpha 2 chain)
- CD40 (CD40 molecule)
- JUN (Jun proto-oncogene, AP-1 transcription factor subunit)
- GRID2 (glutamate ionotropic receptor delta type subunit 2)
- CTBP1 (C-terminal binding protein 1)
- CASP1 (caspase 1)
- APBA3 (amyloid beta precursor protein binding family A member 3)
- PPFIBP1 (PPFIB scaffold protein 1)
- COL1A1 (collagen type I alpha 1 chain)
- ABI2 (abl interactor 2)
- GNAT1 (G protein subunit alpha transducin 1)
- MAIP1 (matrix AAA peptidase interacting protein 1)
- KIFC3 (kinesin family member C3)
- APOBEC3A (apolipoprotein B mRNA editing enzyme catalytic subunit 3A)
- CPA4 (carboxypeptidase A4)
- CHMP4A (charged multivesicular body protein 4A)
- PRY (PTPN13 like Y-linked)
- CTRB2 (chymotrypsinogen B2)
- CASP6 (caspase 6)
- CDC14A (cell division cycle 14A)
- ABCF2 (ATP binding cassette subfamily F member 2)
- CDHR1 (cadherin related family member 1)
- GRIN1 (glutamate ionotropic receptor NMDA type subunit 1)
- GRN (granulin precursor)
- FZD9 (frizzled class receptor 9)
- CD93 (CD93 molecule)
- OR2B2 (olfactory receptor family 2 subfamily B member 2)
- ARID1A (AT-rich interaction domain 1A)
- BIRC2 (baculoviral IAP repeat containing 2)
- CPD (carboxypeptidase D)
- GTF2H3 (general transcription factor IIH subunit 3)
- CHCHD7 (coiled-coil-helix-coiled-coil-helix domain containing 7)
- ARID5A (AT-rich interaction domain 5A)
- TAX1BP1 (Tax1 binding protein 1)
- FSCN1 (fascin actin-bundling protein 1)
- CYP2J2 (cytochrome P450 family 2 subfamily J member 2)
- B3GALT4 (beta-1,3-galactosyltransferase 4)

Down-regulated or lower (79):
- IKBKE (inhibitor of nuclear factor kappa B kinase subunit epsilon)
- NTRK2 (neurotrophic receptor tyrosine kinase 2)
- EED (embryonic ectoderm development)
- TGFBR2 (transforming growth factor beta receptor 2)
- GPX7 (glutathione peroxidase 7)
- EPRS1 (glutamyl-prolyl-tRNA synthetase 1)
- H2AC4 (H2A clustered histone 4)
- AXIN1 (axin 1)
- ASF1B (anti-silencing function 1B histone chaperone)
- EIF4G1 (eukaryotic translation initiation factor 4 gamma 1)
- CDKL3 (cyclin dependent kinase like 3)
- ATP6V1D (ATPase H+ transporting V1 subunit D)
- IFT81 (intraflagellar transport 81)
- AMH (anti-Mullerian hormone)
- GFI1B (growth factor independent 1B transcriptional repressor)
- ZSCAN5A (zinc finger and SCAN domain containing 5A)
- CADM4 (cell adhesion molecule 4)
- ERBB2 (erb-b2 receptor tyrosine kinase 2)
- NCK2 (NCK adaptor protein 2)
- STAT5B (signal transducer and activator of transcription 5B)
- HDGFL3 (HDGF like 3)
- PCM1 (pericentriolar material 1)
- FBN1 (fibrillin 1)
- ZNF91 (zinc finger protein 91)
- ZC2HC1C (zinc finger C2HC-type containing 1C)
- ZNHIT2 (zinc finger HIT-type containing 2)
- CLIC3 (CLIC family member 3)
- NT5DC2 (5'-nucleotidase domain containing 2)
- ZNF451 (zinc finger protein 451)
- BABAM2 (BRISC and BRCA1 A complex member 2)
- SACK1E (scaffolding CK1 anchoring protein E)
- NFIB (nuclear factor I B)
- ADAMTS7 (ADAM metallopeptidase with thrombospondin type 1 motif 7)
- IDH1 (isocitrate dehydrogenase (NADP(+)) 1)
- EPS8L1 (EPS8 signaling adaptor L1)
- GUCY1A2 (guanylate cyclase 1 soluble subunit alpha 2)
- STK25 (serine/threonine kinase 25)
- TIMP3 (TIMP metallopeptidase inhibitor 3)
- DEGS1 (delta 4-desaturase, sphingolipid 1)
- CYP2A7P1 (cytochrome P450 family 2 subfamily A member 7 pseudogene 1)
- KIAA0753 (KIAA0753)
- COX6A1 (cytochrome c oxidase subunit 6A1)
- MARCKS (myristoylated alanine rich protein kinase C substrate)
- ADGRE3 (adhesion G protein-coupled receptor E3)
- AAK1 (AP2 associated kinase 1)
- DNTTIP2 (deoxynucleotidyltransferase terminal interacting protein 2)
- FYN (FYN proto-oncogene, Src family tyrosine kinase)
- ZNF787 (zinc finger protein 787)
- ANAPC5 (anaphase promoting complex subunit 5)
- BHLHE40 (basic helix-loop-helix family member e40)
- KLC2 (kinesin light chain 2)
- ZNHIT6 (zinc finger HIT-type containing 6)
- IFT122 (intraflagellar transport 122)
- ATF5 (activating transcription factor 5)
- CD164 (CD164 molecule)
- ADGRB3 (adhesion G protein-coupled receptor B3)
- BAHD1 (bromo adjacent homology domain containing 1)
- CAPRIN2 (caprin family member 2)
- ZNHIT3 (zinc finger HIT-type containing 3)
- CACNG2 (calcium voltage-gated channel auxiliary subunit gamma 2)
- ZNF79 (zinc finger protein 79)
- ARL1 (ARF like GTPase 1)
- B4GALT7 (beta-1,4-galactosyltransferase 7)
- KIAA0509
- AAGAB (alpha and gamma adaptin binding protein)
- H2AC6 (H2A clustered histone 6)
- ACTR5 (actin related protein 5)
- OXCT1 (3-oxoacid CoA-transferase 1)
- COX5B (cytochrome c oxidase subunit 5B)
- DAXX (death domain associated protein)
- DNAJC1 (DnaJ heat shock protein family (Hsp40) member C1)
- BMP1 (bone morphogenetic protein 1)
- ACOX1 (acyl-CoA oxidase 1)
- CD84 (CD84 molecule)
- ZSCAN2 (zinc finger and SCAN domain containing 2)
- ZNF783 (zinc finger protein 783)
- CRYBB1 (crystallin beta B1)
- ADGRB1 (adhesion G protein-coupled receptor B1)
- CCNI (cyclin I)
